Organism: Homo sapiens
Source: CM4AI KOLF21J CRISPRi Gene Perturbation Atlas, Harmonizome

Up-regulated genes (248):
SERINC5, ASZ1, SUMO2, C19orf67, ROPN1B, GLT6D1, ZNF556, NOL4L, ASB17, LMTK1, EGFLAM, LMX1A, PPP1R14C, GJB3, RSPH1, SPRR2B, ANKRD2, SLC26A3, APOL3, GCKR, CATSPER1, CFP, CDC42BPB, MUC6, KCNE4,
LDHAL6B, PRDM16, ZBTB25, TEPSIN, ZNF474, EVI2A, IFT43, CCDC6, PRSS50, BMP6, LCT, SYNGR4, HLA-G, CLEC6A, SAE1, GALNT5, SUFU, AGTR1, IL4, TLR6, C6orf163, C1QTNF12, SMIM24, OR1L6, ANKRD34A,
ASAH2, PHF24, ADAM18, NOTCH4, AHNAK, ADAM2, LIMD2, CPA2, IL36R, GPR84, GDA, PPP6R3, HBG2, CD36, RASD1, SPINK1, NPIPB2, FAM76B, ZNF705A, TLR4, AQP10, ZNF688, PLCD1, IL17REL, PADI6,
MESP1, IL1B, LIPJ, INSRR, HIC1, OR56A4, AMER2, CYP2A13, GPRC5A, DRC5, STIL, DHRS4L2, UTP23, DEPP1, TAS2R19, TAS2R46, TCEA3, CCDC71, NPAP1, FSCN2, GRK7, SNTN, ERAP2, MAGED4, TNFRSF6B,
MIA3, OLAH, INHBE, CALN1, HERC4, ACADL, ASCL1, VWC2L, P2RY6, TNFSF15, COX7A1, CRYBB3, PCDH12, LRRC3C, TEX13C, C10orf67, OCM, SAPCD1, RTN4RL1, PECAM1, PTPN22, KANSL2, ACR, EPHB4, WDR38,
CSMD3, CYP7A1, GARIN1A, C11orf91, DMRTB1, IL12RB1, NSUN6, DCAF4L1, LGALS9C, S1PR1, DSEL, OPRL1, STING1, C22orf31, PCDH8, CCND3, AGBL4, COX6A2, GIPR, TMPRSS11D, LPO, DUSP29, ANKRD63, GABRD, TAS2R1,
LRRC2, SPNS2, SOX30, SLC6A1, PRG4, P2RY8, GSTM2, PCDHA5, NLRP9, ZNF787, PIGP, PLCZ1, TDRD1, MARCHF10, RPL24, KAT2A, OR51B2, SECTM1, FRK, KCNK3, C18orf63, C1R, PSG3, RTL9, USP1,
DUSP26, PRH2, FAM221A, SP100, LRRC73, CA9, ZNF785, ALAS2, POU3F2, LELP1, RPS3, ASB12, KRT222, CFB, BDKRB1, CSAG3, C6orf118, AOC3, SAP30, TAS2R13, LENEP, CNTFR, CRYGN, CHRNB2, NUTM2A,
PCDHGB1, CXCR2, OR56A3, FXYD2, FBXW7, CAMK2A, TBX22, ERP27, IL32, IGIP, HMX1, NPSR1, RAB41, FAM221B, SLC46A3, OR6C2, REP15, GJB5, RNF139, GNG8, ADAM11, NPY2R, PNMA8B, METRNL, TMEM184A,
DNASE1L3, LYPD5, EOMES, TYR, MMP27, ANAPC11, EIF2B1, OASL, TRPM1, RHCE, DPPA3, MSX2, SOX14, LRRC71, ABCC12, ERVV-1, ABO, FAM43B, YWHAB, CCDC17, NWD1, PPP1R11, REELD1

Silenced gene: RABL6
